IRF9 OE HUMAN GSE50002 CREEDSID GENE 1662 UP
Homo sapiens, ChEA3 benchmark signatures

Content: genes that go up after a single transcription factor is knocked out, knocked down or overexpressed (GEO study)

Genes (253):
B9D1, PLAG1, FOS, CLK1, GPT2, PLA2G1B, MIR155, SLC7A11, CREBRF, PCMTD2, NFKBIA, CHAC1, PDCD4, TPH1, BCAT1, FBXL20, NIPAL3, EDA2R, PNRC1, NFKBIZ, SOX4, NARF, NICN1, PTK2B, SLURP1,
MYLIP, ADHFE1, FAM117B, ANGPTL7, MPST, DDIT4, PIR, SMARCA2, PTGS1, RORC, GDPD3, REEP6, TMEM223, CISH, NPNT, VPREB1, DPF1, CDC42EP5, DYRK1B, NT5DC2, CYP2S1, CALCOCO1, CTXN1, NDRG2, NFKBIE,
MSRB2, BCAT2, EFNA1, WDR83OS, IDS, PXMP4, GNPDA2, KCNE3, TXNIP, SERINC5, TCP11L2, YPEL3, KCNIP3, ARG1, ATG13, PRXL2A, H1-0, DAPK1, GALNT7, DHTKD1, STRA6, ZCCHC24, EPHX1, TNNT2, PRSS8,
MAST3, PNRC2, H2AC6, CCPG1, KYAT3, DBP, ANPEP, KRT4, TNIP1, GPR146, SNTB1, KRT14, PYCR1, IRF4, FBLN2, STAT5A, DAP, SULF2, MSMO1, DHCR24, SCGB1A1, HERPUD1, CYP27A1, IER3, AKR1B10,
PAX6, OBP2A, GSTA4, FBXO31, NEDD9, DAPP1, DGKA, MED27, CDKN1A, TMEM100, SCNN1A, STING1, DEPTOR, LPIN1, MAP1LC3B, IRF1, GRHPR, S100A4, GBE1, ACOT2, LIX1L, RARRES1, SORBS3, CYP39A1, YPEL2,
PCK2, MUSTN1, RAB3IL1, CXCL2, NT5E, NSUN3, PJVK, KRT79, IDH1, NPY, JUN, TYROBP, PNPLA2, ABHD1, HEXIM2, TIRAP, GNG2, RBM47, PHF21A, NBR1, IL33R, NUPR1, EGR2, TMED9, FZD7,
CAPN5, SFXN3, SIAE, CHRDL2, DNAJB9, CCNG2, COG5, ACAA2, SLC10A4, NUCB2, FMO1, MAF1, FOSB, CAVIN3, H1-2, MME, LGI3, GUSB, PLIN3, GLIPR2, PIM3, TSNAX, ATF3, SLC6A9, ACSF2,
FCGRT, BMF, NR4A2, WDR54, SLC68A1, IRS1, DNAAF6, SLC15A2, JUP, RBL2, RPS19, CEACAM1, SPP1, KDM7A, EDN1, DRC2, GPX2, METTL27, FAM13A, B4GALT3, PDK2, ZFYVE1, ZSCAN2, FAH, PYM1,
BBS9, DCPS, SULT1A1, BTG2, PFKM, LHPP, RORA, GSTM5, KRT17, TMEM176A, STX5, MVD, GJA1, ARFGAP3, CXCL1, POF1B, SLC43A2, NR1D1, ADH7, ALDOC, ANXA8, ANTXR1, ENTPD3, TSPAN31, PCMTD1,
IGFBP5, TMEM72, ELF3, LBH, LAMB1, KLHL24, SRGAP1, SERPING1, AGTR1, CMBL, GNE, KCTD17, ZFP36L1, ARRDC2, SESN3, KRT19, PHLDA1, ABCD1, LCE1C, GSTM1, SELENBP1, PLCD1, RNF5, INMT, OGN,
GNRH1, INPP1, TM6SF2
